Organism: Homo sapiens
Source: Enrichr library LINCS L1000 Chem Pert
Set type: genes differentially expressed after treatment with a drug or compound
Resource: https://clue.io/

Up-regulated or higher (35):
- CBR3 (carbonyl reductase 3)
- MMP7 (matrix metallopeptidase 7)
- IFITM1 (interferon induced transmembrane protein 1)
- PLEKHA5 (pleckstrin homology domain containing A5)
- GULP1 (GULP PTB domain containing engulfment adaptor 1)
- HNMT (histamine N-methyltransferase)
- MBTPS1 (membrane bound transcription factor peptidase, site 1)
- PAPSS2 (3'-phosphoadenosine 5'-phosphosulfate synthase 2)
- PDGFD (platelet derived growth factor D)
- CEACAM6 (CEA cell adhesion molecule 6)
- JADE2 (jade family PHD finger 2)
- LCK (LCK proto-oncogene, Src family tyrosine kinase)
- P4HTM (prolyl 4-hydroxylase, transmembrane)
- PYROXD1 (pyridine nucleotide-disulphide oxidoreductase domain 1)
- ANK3 (ankyrin 3)
- EDN1 (endothelin 1)
- FAXDC2 (fatty acid hydroxylase domain containing 2)
- FOXO4 (forkhead box O4)
- LIMCH1 (LIM and calponin homology domains 1)
- DPYD (dihydropyrimidine dehydrogenase)
- AMIGO2 (adhesion molecule with Ig like domain 2)
- KANK2 (KN motif and ankyrin repeat domains 2)
- CYP1B1 (cytochrome P450 family 1 subfamily B member 1)
- DEPP1 (DEPP autophagy regulator 1)
- RNASE1 (ribonuclease A family member 1, pancreatic)
- IGL (immunoglobulin lambda locus)
- FABP4 (fatty acid binding protein 4)
- SERPINB9 (serpin family B member 9)
- ALDH1A3 (aldehyde dehydrogenase 1 family member A3)
- CYB5A (cytochrome b5 type A)
- CFD (complement factor D)
- CD44 (CD44 molecule (IN blood group))
- SCNN1A (sodium channel epithelial 1 subunit alpha)
- FBP1 (fructose-bisphosphatase 1)
- SEMA5A (semaphorin 5A)

Down-regulated or lower (38):
ADGRG1, ARG2, BNIP3, CA2, CADM1, CPVL, DDIT4, DDX21, ENO1, FABP5, FCGBP, FKBP14, GAGE3, HIGD1A, HK2, HNRNPD, IL1R2, INSIG1, KRT14, KRT5, LAPTM4B, LOC100505650, LPIN1, LSM5, MAGEA12,
MAGEA6, MAP7, PSPH, RGS1, RRS1, S100A10, SCD, SGK1, SLC38A1, SLC39A14, STK10, TFRC, UCHL3

Set: LJP005 HA1E 24H-buparlisib-0.37
